Organism: Homo sapiens
Source: Harmonizome dataset CMAP Signatures of Differentially Expressed Genes for Small Molecules
Set type: small molecule perturbation
Association: gene-small molecule associations by differential expression of gene following small molecule perturbation
Measurement: gene expression by microarray

Increased expression (99):
ACTL8, ADAM5, AIM2, AKT2, AMBP, ANKMY1, APBA1, ATG10, BLNK, C1orf54, CADM4, CD4, CD70, CFAP69, CHST1, CLEC4A, COPG2IT1, CPLANE1, CPS1, CRH, CSF1R, CSHL1, CTIF, CTSF, DEFA4,
DLX2, DRD2, DUSP1, ERCC2, ETV7, FBXW10B, FGFR2, GAS7, GIPC2, GPR161, GREB1L, GRM8, H1-6, HEYL, HFE, HLF, HP, IFT54, IL1RN, ITGB7, KCNJ5, LLPH, LTBP4, MAF, MAOB,
MAP1A, MEF2D, MMP24, MNMIP1, MYO3A, MYOG, MZF1, NCKIPSD, NDUFA2, NEU3, NIPSNAP3B, NOX3, NR2E3, NR4A1, NR5A2, NR6A1, PARP3, PCDH11X, PCSK2, PKD1L1-AS1, PLEKHG3, PRKG2, PTAFR, PTCRA, PTGDR2,
RAB11B, RABGAP1, RAG2, RUNX1, SERPINA1, SIRT5, SLC2A5, SPP1, TBX5, TCF7L1, TEX15, TGM2, TLR4, TM4SF5, TMEM63A, TREX1, TRIM38, TRPM3, TRPV6, TSC22D2, WNT2, XYLB, ZNF362, ZNF506

Decreased expression (98):
- CLIP4 (CAP-Gly domain containing linker protein family member 4)
- VPS50 (VPS50 subunit of EARP/GARPII complex)
- RNF122 (ring finger protein 122)
- DNAJA4 (DnaJ heat shock protein family (Hsp40) member A4)
- NCALD (neurocalcin delta)
- CLCF1 (cardiotrophin like cytokine factor 1)
- OSGIN1 (oxidative stress induced growth inhibitor 1)
- LOXL3 (lysyl oxidase like 3)
- ITPKB (inositol-trisphosphate 3-kinase B)
- PLCD1 (phospholipase C delta 1)
- SLC67A1-AS (SLC67A1 antisense RNA)
- MAP3K1 (mitogen-activated protein kinase kinase kinase 1)
- SKI (SKI proto-oncogene)
- GFI1 (growth factor independent 1 transcriptional repressor)
- CAPN15 (calpain 15)
- FAM131A (family with sequence similarity 131 member A)
- GRAMD1C (GRAM domain containing 1C)
- CALML5 (calmodulin like 5)
- YY2 (YY2 transcription factor)
- BRPF1 (bromodomain and PHD finger containing 1)
- THBS3 (thrombospondin 3)
- HOXC10 (homeobox C10)
- MSI1 (musashi RNA binding protein 1)
- DRC9 (dynein regulatory complex subunit 9)
- CLDN15 (claudin 15)
- AKR1B1 (aldo-keto reductase family 1 member B)
- HOXC8 (homeobox C8)
- H2AC18 (H2A clustered histone 18)
- SPACA9 (sperm acrosome associated 9)
- USB1 (U6 snRNA biogenesis phosphodiesterase 1)
- CACNA1H (calcium voltage-gated channel subunit alpha1 H)
- LZTS3 (leucine zipper tumor suppressor family member 3)
- SMPD2 (sphingomyelin phosphodiesterase 2)
- STON1 (stonin 1)
- BBC3 (BCL2 binding component 3)
- MFAP2 (microfibril associated protein 2)
- RNF39 (ring finger protein 39)
- FBXL7 (F-box and leucine rich repeat protein 7)
- PRELID3A (PRELI domain containing 3A)
- ZNF324 (zinc finger protein 324)
- ZNF747 (zinc finger protein 747)
- YEATS2 (YEATS domain containing 2)
- MBNL3 (muscleblind like splicing regulator 3)
- B3GNT4 (UDP-GlcNAc:betaGal beta-1,3-N-acetylglucosaminyltransferase 4)
- EHMT1 (euchromatic histone lysine methyltransferase 1)
- DDX54 (DEAD-box helicase 54)
- STMN3 (stathmin 3)
- TRAIP (TRAF interacting protein)
- SLC26A2 (solute carrier family 26 member 2)
- ADTRP (androgen dependent TFPI regulating protein)
- TFAP4 (transcription factor AP-4)
- PGGHG (protein-glucosylgalactosylhydroxylysine glucosidase)
- GTPBP2 (GTP binding protein 2)
- ARRB1 (arrestin beta 1)
- ZNF862 (zinc finger protein 862)
- GADD45G (growth arrest and DNA damage inducible gamma)
- ACADS (acyl-CoA dehydrogenase short chain)
- SND1-IT1 (SND1 intronic transcript 1)
- GPR143 (G protein-coupled receptor 143)
- TFF2 (trefoil factor 2)
- SLC47A1 (solute carrier family 47 member 1)
- HOOK1 (hook microtubule tethering protein 1)
- CNTN1 (contactin 1)
- PYHIN1 (pyrin and HIN domain family member 1)
- APLP1 (amyloid beta precursor like protein 1)
- RNF208 (ring finger protein 208)
- ABI3BP (ABI family member 3 binding protein)
- RNPEPL1 (arginyl aminopeptidase like 1)
- ZNF532 (zinc finger protein 532)
- ITGA3 (integrin subunit alpha 3)
- GABRR2 (gamma-aminobutyric acid type A receptor subunit rho2)
- H2BC4 (H2B clustered histone 4)
- TLN1 (talin 1)
- MCOLN1 (mucolipin TRP cation channel 1)
- VEGFC (vascular endothelial growth factor C)
- STK16 (serine/threonine kinase 16)
- LRRC20 (leucine rich repeat containing 20)
- FOXI1 (forkhead box I1)
- SULT2B1 (sulfotransferase family 2B member 1)
- PYCR3 (pyrroline-5-carboxylate reductase 3)
- S100A9 (S100 calcium binding protein A9)
- MAST3 (microtubule associated serine/threonine kinase 3)
- KREMEN2 (kringle containing transmembrane protein 2)
- ZNF204P (zinc finger protein 204, pseudogene)
- PCOTH (prostate and testis expressed opposite C1QTNF9B and MIPEP)
- CORO7 (coronin 7)
- GRPR (gastrin releasing peptide receptor)
- TSNAXIP1 (translin associated factor X interacting protein 1)
- PRAMEF11 (PRAME family member 11)
- OVOL1 (ovo like transcriptional repressor 1)
- RASSF2 (Ras association domain family member 2)
- WDR91 (WD repeat domain 91)
- EPHA2 (EPH receptor A2)
- RELB (RELB proto-oncogene, NF-kB subunit)
- CRABP1 (cellular retinoic acid binding protein 1)
- EXD3 (exonuclease 3'-5' domain containing 3)
- ZNF350 (zinc finger protein 350)
- TAP1 (transporter 1, ATP binding cassette subfamily B member)

Gene list: methocarbamol-2274
